Organism: Homo sapiens
Source: Harmonizome dataset Tahoe Therapeutics Tahoe 100M Perturbation Atlas
Set type: drug perturbation
Association: gene-drug perturbation associations by differential expression of gene following drug perturbation
Measurement: gene expression by RNA-seq

Increased expression (100):
TRIO, PGK1, RERE, CTNNA1, ZNF292, FNDC3B, GOLGA4, PUM2, MKLN1, PDPK1, NBAS, GBE1, TMSB10, TAS2R14, PSD3, RUNX1, MYH9, SETD5, BRD4, ANKRD11, MARK3, KDM3A, MARCHF6, LRRFIP1, SAMD4A,
PABPC1, RPL31, KMT2E, NF1, HELZ, NPM1, COG5, DTNA, LMO7, TTC3, NDRG1, SRPK2, CMSS1, NUP58, ARID4B, LDHA, GNPDA1, MED13L, P4HA1, OLA1, HNRNPU, ESYT2, CCNY, ERRFI1, EEF2,
TAF15, GPC6, EPB41L2, AKAP12, EFNA5, ZNF638, CERS6, LRBA, ACTG1, COPA, CDC42BPA, EZR, TBC1D22A, RABGEF1, WAC, FTL, ZCCHC7, DENND5B, DOCK5, RAB6A, PARD3, NBEAL1, ARID1B, MED13, ANKRD12,
SND1, PHIP, PPFIA1, ADAM10, GSK3B, PTBP2, OGA, ABL2, RBM39, HNRNPH1, GRB10, PTPRM, RPS6, RPS27A, DNAJC5, MYCBP2, RAB10, TLK1, MAP4K4, NR4A3, PIK3C2A, PRKCA, UBR5, NUFIP2, FMN1

Decreased expression (100):
CD55, LAMA4, VIM, CXCL8, ERO1A, GAPDH, PDE4D, NKD1, SLTM, RSF1, HSP90B1, MMAB, EIF4G3, GPHN, PHLDA1, CAMTA1, TXNRD1, MT2A, GCLC, CALM1, DCBLD2, PIBF1, ROBO2, GOLGB1, SLC38A1,
TPT1, HNRNPA2B1, RAB7A, ARID2, PTK2, ITGA6, HUWE1, CDH13, JARID2, KTN1, POLR2A, STC1, EGFR, SMC5, PDLIM5, AGAP1, AOPEP, FNIP1, ELOF1, CNOT4, HSP90AB1, HNRNPD, SEMA3A, ADIPOR2, CCNI,
FAM13A, PDE3A, FNDC3A, PITPNC1, RNASE1, NAV2, SMYD3, CHD9, CMIP, SPAG9, SLC2A3, ELL2, RIGI, PTBP3, ROCK1, HNRNPC, ANXA2, PTMA, PRKD3, ATXN1, ARIH1, ZC3HAV1, MAML2, ALCAM, CTBP2,
SLC2A13, GNS, SSH2, HSPH1, CPEB4, RBPJ, ARHGEF12, PRELID2, JMJD1C, TMTC2, DSCAM, LSAMP, MARCHF7, SEPTIN2, ROBO1, PRRC2C, GPRC5A, TPI1, APP, SEC31A, COL8A1, GLS2, ACTN4, CUL4A, SRRM2

Gene set: Irinotecan (hydrochloride)_NCI-H596
Irinotecan (hydrochloride) perturbation in NCI-H596 cell line (Tahoe Therapeutics)
